Set: CPD001 MCF7 24H-todralazine hydrochloride-10.0
Species: Homo sapiens
Database: Enrichr library LINCS L1000 Chem Pert
Set type: genes differentially expressed after treatment with a drug or compound
Resource: https://clue.io/

Up-regulated or higher (35):
KAT7, LIPT1, ART3, TJAP1, IFNGR1, DTNB, HR44, NOL7, ATXN2L, MYO9B, CLN8, LILRB3, EPB41L1, ARHGAP19, ABCA6, ZKSCAN5, HSPA1L, KCNMA1, MPP3, CTRB2, COL4A3, KNL1, CYP2E1, ITPR1, MPZL1,
ZFAND5, GAS2, TAPBPL, ADCK2, SLC38A7, ULK2, ARHGEF10, PPP6R1, PRY, FOXM1

Down-regulated or lower (113):
- ADAM5 (ADAM metallopeptidase domain 5 (pseudogene))
- CD207 (CD207 molecule)
- CEP57 (centrosomal protein 57)
- CASP3 (caspase 3)
- ADM (adrenomedullin)
- BMP7 (bone morphogenetic protein 7)
- INPP1 (inositol polyphosphate-1-phosphatase)
- ATF7IP (activating transcription factor 7 interacting protein)
- BTK (Bruton tyrosine kinase)
- CAMK2B (calcium/calmodulin dependent protein kinase II beta)
- RSRP1 (arginine and serine rich protein 1)
- ZNHIT2 (zinc finger HIT-type containing 2)
- ASB8 (ankyrin repeat and SOCS box containing 8)
- RRN3 (RNA polymerase I transcription factor RRN3)
- PSME2 (proteasome activator subunit 2)
- RBM15B (RNA binding motif protein 15B)
- DUSP3 (dual specificity phosphatase 3)
- ZNF586 (zinc finger protein 586)
- COL4A1 (collagen type IV alpha 1 chain)
- CBX6 (chromobox 6)
- WIPI1 (WD repeat domain, phosphoinositide interacting 1)
- DRD1 (dopamine receptor D1)
- CTNNA1 (catenin alpha 1)
- CXCR1 (C-X-C motif chemokine receptor 1)
- ALOX5AP (arachidonate 5-lipoxygenase activating protein)
- CASP2 (caspase 2)
- CDHR1 (cadherin related family member 1)
- BCLAF1 (BCL2 associated transcription factor 1)
- FMO2 (flavin containing dimethylaniline monoxygenase 2)
- DTX3 (deltex E3 ubiquitin ligase 3)
- PGRMC1 (progesterone receptor membrane component 1)
- GATA3 (GATA binding protein 3)
- HGFAC (HGF activator)
- PARP1 (poly(ADP-ribose) polymerase 1)
- ABR (ABR activator of RhoGEF and GTPase)
- ACACA (acetyl-CoA carboxylase alpha)
- HCG4B (HLA complex group 4B)
- DNAJC12 (DnaJ heat shock protein family (Hsp40) member C12)
- DNAJC2 (DnaJ heat shock protein family (Hsp40) member C2)
- CREBBP (CREB binding lysine acetyltransferase)
- FOS (Fos proto-oncogene, AP-1 transcription factor subunit)
- CDK19 (cyclin dependent kinase 19)
- UFM1 (ubiquitin fold modifier 1)
- DLEC1 (DLEC1 cilia and flagella associated protein)
- ARHGAP35 (Rho GTPase activating protein 35)
- LSR (lipolysis stimulated lipoprotein receptor)
- CASKIN2 (CASK interacting protein 2)
- DNAJC4 (DnaJ heat shock protein family (Hsp40) member C4)
- MAPKAPK5 (MAPK activated protein kinase 5)
- GALNT3 (polypeptide N-acetylgalactosaminyltransferase 3)
- POLB (DNA polymerase beta)
- CSTF1 (cleavage stimulation factor subunit 1)
- ANXA11 (annexin A11)
- PGAP4 (post-GPI attachment to proteins GalNAc transferase 4)
- ADAMTS9 (ADAM metallopeptidase with thrombospondin type 1 motif 9)
- TPD52L2 (TPD52 like 2)
- ZNHIT6 (zinc finger HIT-type containing 6)
- BACE2 (beta-secretase 2)
- RETREG2 (reticulophagy regulator family member 2)
- BABAM2 (BRISC and BRCA1 A complex member 2)
- GNRHR (gonadotropin releasing hormone receptor)
- FBRS (fibrosin)
- CGGBP1 (CGG triplet repeat binding protein 1)
- DYNLT3 (dynein light chain Tctex-type 3)
- PRB1 (proline rich protein BstNI subfamily 1)
- EBP (EBP cholestenol delta-isomerase)
- ACTG1 (actin gamma 1)
- RXYLT1 (ribitol xylosyltransferase 1)
- NUP93 (nucleoporin 93)
- DOCK6 (dedicator of cytokinesis 6)
- DDX19A (DEAD-box helicase 19A)
- FAM163A (family with sequence similarity 163 member A)
- FBXL15 (F-box and leucine rich repeat protein 15)
- ADSS2 (adenylosuccinate synthase 2)
- ASIC2 (acid sensing ion channel subunit 2)
- C6orf62 (chromosome 6 open reading frame 62)
- CCDC25 (coiled-coil domain containing 25)
- WASHC4 (WASH complex subunit 4)
- DPY19L2P2 (DPY19L2 pseudogene 2)
- EPHB3 (EPH receptor B3)
- CACNB1 (calcium voltage-gated channel auxiliary subunit beta 1)
- CROCC (ciliary rootlet coiled-coil, rootletin)
- ADGRB1 (adhesion G protein-coupled receptor B1)
- RAB3GAP1 (RAB3 GTPase activating protein catalytic subunit 1)
- CYB561 (cytochrome b561)
- ARFGEF1 (ARF guanine nucleotide exchange factor 1)
- SIGLEC7 (sialic acid binding Ig like lectin 7)
- ADRB2 (adrenoceptor beta 2)
- ZNF783 (zinc finger protein 783)
- C2CD5 (C2 calcium dependent domain containing 5)
- EN1 (engrailed homeobox 1)
- CXCR4 (C-X-C motif chemokine receptor 4)
- KHDC4 (KH domain containing 4, pre-mRNA splicing factor)
- DDX27 (DEAD-box helicase 27)
- NALF2 (NALCN channel auxiliary factor 2)
- CAMK2A (calcium/calmodulin dependent protein kinase II alpha)
- BAHD1 (bromo adjacent homology domain containing 1)
- AP1S2 (adaptor related protein complex 1 subunit sigma 2)
- GTF3C2 (general transcription factor IIIC subunit 2)
- CCNL1 (cyclin L1)
- CDK1 (cyclin dependent kinase 1)
- DMP1 (dentin matrix acidic phosphoprotein 1)
- RALA (RAS like proto-oncogene A)
- EBF2 (EBF transcription factor 2)
- CD180 (CD180 molecule)
- EXTL1 (exostosin like glycosyltransferase 1)
- SUGCT (succinyl-CoA:glutarate-CoA transferase)
- CRLF3 (cytokine receptor like factor 3)
- HADHB (hydroxyacyl-CoA dehydrogenase trifunctional multienzyme complex subunit beta)
- ARL6IP1 (ARL6 interacting reticulophagy regulator 1)
- ACAT2 (acetyl-CoA acetyltransferase 2)
- ERAP1 (endoplasmic reticulum aminopeptidase 1)
- PIN1 (peptidylprolyl cis/trans isomerase, NIMA-interacting 1)
